Organism: Homo sapiens
Source: Enrichr library LINCS L1000 Chem Pert
Set type: genes differentially expressed after treatment with a drug or compound
Resource: https://clue.io/

Up-regulated or higher (39):
ADK, BLNK, CCNG2, CDH11, CDKN1B, CEBPD, CIAO3, COQ8A, DHRS2, DNAJC12, EFEMP1, ERBB3, GLUL, HBP1, HSD17B11, IFI30, IGFBP2, IGFBP5, IL1R2, IRS2, KLHL21, LEF1, LOX, MXI1, NEK7,
OLFM1, PAN2, PDGFRA, PSD3, PXDN, RALBP1, S100A7, SOD2, SOX4, SYBU, TMT1A, TSC22D3, TUSC3, TXNIP

Down-regulated or lower (30):
- RAB38 (RAB38, member RAS oncogene family)
- AZGP1 (alpha-2-glycoprotein 1, zinc-binding)
- PHLDA2 (pleckstrin homology like domain family A member 2)
- EGR2 (early growth response 2)
- GNAS (GNAS complex locus)
- KRT7 (keratin 7)
- CDC25A (cell division cycle 25A)
- SOX9 (SRY-box transcription factor 9)
- AQP1 (aquaporin 1 (Colton blood group))
- PODXL (podocalyxin like)
- TUBA4A (tubulin alpha 4a)
- EGR3 (early growth response 3)
- TACSTD2 (tumor associated calcium signal transducer 2)
- DNAJB1 (DnaJ heat shock protein family (Hsp40) member B1)
- TGFA (transforming growth factor alpha)
- AQP3 (aquaporin 3 (Gill blood group))
- TMEM176B (transmembrane protein 176B)
- MALL (mal, T cell differentiation protein like)
- NIBAN1 (niban apoptosis regulator 1)
- IER3 (immediate early response 3)
- LIMCH1 (LIM and calponin homology domains 1)
- CD36 (CD36 molecule (CD36 blood group))
- CX3CR1 (C-X3-C motif chemokine receptor 1)
- HBEGF (heparin binding EGF like growth factor)
- JMJD6 (jumonji domain containing 6, arginine demethylase and lysine hydroxylase)
- CD24 (CD24 molecule)
- RRS1 (regulator of ribosome synthesis 1)
- CD44 (CD44 molecule (IN blood group))
- FOSL1 (FOS like 1, AP-1 transcription factor subunit)
- DUSP5 (dual specificity phosphatase 5)

Gene set: LJP006 BT20 3H-GSK-2126458-1.11
